Dinaciclib_A-427
Homo sapiens, Harmonizome dataset Tahoe Therapeutics Tahoe 100M Perturbation Atlas

Dinaciclib perturbation in A-427 cell line (Tahoe Therapeutics)

Set type: drug perturbation
Association: gene-drug perturbation associations by differential expression of gene following drug perturbation
Measurement: gene expression by RNA-seq

Increased expression (100):
KLF6, HSP90AB1, FTH1, DCBLD2, TGM2, SET, EIF2S3, TPM3, HSP90AA1, HDGF, FLII, CALR, CANX, FLNA, POTEF, EEF2, HSP90B1, TEX14, RPS23, DEK, NOLC1, ANXA1, PTMA, GSTP1, YBX1,
CCT5, DNAJB11, PTPN11, PSMD2, HNRNPA2B1, TPM2, RPS4X, YWHAZ, CCND1, RPL11, TPT1, NUCKS1, COTL1, TMEM167A, SSB, HYOU1, CDC37, ATP5F1B, HELLS, RPL37, HNRNPM, RPL3, TFDP1, SUPT5H, ACADM,
GHITM, EEF1G, RPS6, RANBP1, IQGAP1, SBDS, RPL8, HNRNPA1, NUCB2, RPL19, HLA-A, ILF3, MYOF, DSG2, RPS3, IER3, EBNA1BP2, ACLY, ANP32E, BCLAF1, STIP1, CCT3, SPARC, CALD1, DSTN,
RAD23B, DNAJC2, SKA2, SMC1A, EEF1A1, KARS1, SEPTIN11, CAPN2, PABPC4, MOB1A, TCOF1, RNF103-CHMP3, PLEC, HNRNPA3, DYNC1LI2, EIF4G2, DNAJC5, NHP2, JUN, WDR74, RBM17, ITPRID2, SNF8, SEC11C, GOLGA2

Decreased expression (100):
- VIM (vimentin)
- AREG (amphiregulin)
- SEMA3A (semaphorin 3A)
- NLGN1 (neuroligin 1)
- GAPDH (glyceraldehyde-3-phosphate dehydrogenase)
- PDE4D (phosphodiesterase 4D)
- ANKRD12 (ankyrin repeat domain 12)
- TMSB10 (thymosin beta 10)
- DST (dystonin)
- USP34 (ubiquitin specific peptidase 34)
- ERC1 (ELKS/RAB6-interacting/CAST family member 1)
- ROBO2 (roundabout guidance receptor 2)
- JMJD1C (jumonji domain containing 1C)
- VMP1 (vacuole membrane protein 1)
- BIRC6 (baculoviral IAP repeat containing 6)
- TAS2R14 (taste 2 receptor member 14)
- TENM3 (teneurin transmembrane protein 3)
- SLC38A2 (solute carrier family 38 member 2)
- SLC2A3 (solute carrier family 2 member 3)
- PCDH7 (protocadherin 7)
- ZBTB20 (zinc finger and BTB domain containing 20)
- NAP1L1 (nucleosome assembly protein 1 like 1)
- DPYD (dihydropyrimidine dehydrogenase)
- HERC4 (HECT and RLD domain containing E3 ubiquitin protein ligase 4)
- LRRTM4 (leucine rich repeat transmembrane neuronal 4)
- SEMA3C (semaphorin 3C)
- EHBP1 (EH domain binding protein 1)
- NHSL1 (NHS like 1)
- SCD (stearoyl-CoA desaturase)
- RAB7A (RAB7A, member RAS oncogene family)
- FBXO11 (F-box protein 11)
- MMP12 (matrix metallopeptidase 12)
- SMC4 (structural maintenance of chromosomes 4)
- MYL12B (myosin light chain 12B)
- WNK1 (WNK lysine deficient protein kinase 1)
- AGAP1 (ArfGAP with GTPase domain, ankyrin repeat and PH domain 1)
- CUBN (cubilin)
- ACTG1 (actin gamma 1)
- ITGB1 (integrin subunit beta 1)
- RERE (arginine-glutamic acid dipeptide repeats)
- TMEM41B (transmembrane protein 41B)
- TRIO (trio Rho guanine nucleotide exchange factor)
- GSK3B (glycogen synthase kinase 3 beta)
- NEBL (nebulette)
- TXNRD1 (thioredoxin reductase 1)
- MGAT4C (MGAT4 family member C)
- BIRC3 (baculoviral IAP repeat containing 3)
- CARD16 (caspase recruitment domain family member 16)
- RBM39 (RNA binding motif protein 39)
- ZNF638 (zinc finger protein 638)
- NIPBL (NIPBL cohesin loading factor)
- POLR2A (RNA polymerase II subunit A)
- PTGES3 (prostaglandin E synthase 3)
- LPP (LIM domain containing preferred translocation partner in lipoma)
- ERBB4 (erb-b2 receptor tyrosine kinase 4)
- IMMP2L (inner mitochondrial membrane peptidase subunit 2)
- AKT3 (AKT serine/threonine kinase 3)
- EXOC6B (exocyst complex component 6B)
- MED13L (mediator complex subunit 13L)
- ERO1A (endoplasmic reticulum oxidoreductase 1 alpha)
- CEP192 (centrosomal protein 192)
- NR5A2 (nuclear receptor subfamily 5 group A member 2)
- PDGFC (platelet derived growth factor C)
- ANKRD28 (ankyrin repeat domain 28)
- LMO7 (LIM domain 7)
- ZSWIM6 (zinc finger SWIM-type containing 6)
- DTNA (dystrobrevin alpha)
- RABGAP1L (RAB GTPase activating protein 1 like)
- RSF1 (remodeling and spacing factor 1)
- PHLDA1 (pleckstrin homology like domain family A member 1)
- RBM25 (RNA binding motif protein 25)
- SMURF2 (SMAD specific E3 ubiquitin protein ligase 2)
- PRRC2C (proline rich coiled-coil 2C)
- NF1 (neurofibromin 1)
- SMYD3 (SET and MYND domain containing 3)
- IFIH1 (interferon induced with helicase C domain 1)
- ANKRD17 (ankyrin repeat domain 17)
- PUM2 (pumilio RNA binding family member 2)
- ERBIN (erbb2 interacting protein)
- PTK2 (protein tyrosine kinase 2)
- WDPCP (WD repeat containing planar cell polarity effector)
- BABAM2 (BRISC and BRCA1 A complex member 2)
- BCHE (butyrylcholinesterase)
- IPO7 (importin 7)
- TPI1 (triosephosphate isomerase 1)
- GARS1 (glycyl-tRNA synthetase 1)
- HDAC9 (histone deacetylase 9)
- PITPNC1 (phosphatidylinositol transfer protein cytoplasmic 1)
- ZFAND3 (zinc finger AN1-type containing 3)
- ROCK2 (Rho associated coiled-coil containing protein kinase 2)
- EPHA6 (EPH receptor A6)
- EDARADD (EDAR associated via death domain)
- MTAP (methylthioadenosine phosphorylase)
- SPATS2 (spermatogenesis associated serine rich 2)
- NFAT5 (nuclear factor of activated T cells 5)
- PPP6R3 (protein phosphatase 6 regulatory subunit 3)
- P4HA1 (prolyl 4-hydroxylase subunit alpha 1)
- CELF2 (CUGBP Elav-like family member 2)
- RAB10 (RAB10, member RAS oncogene family)
- DLGAP1 (DLG associated protein 1)
